# LJP006 BT20 24H-PD-0325901-1.11

Organism: Homo sapiens
Source: Enrichr library LINCS L1000 Chem Pert
Set type: genes differentially expressed after treatment with a drug or compound
Resource: https://clue.io/

Up-regulated or higher (67):
ABHD4 ALDH3A1 ANOS1 AQP3 BAMBI BCL6 BIK C1orf116 C2 CEBPA CFB CLDN7 CXADR CYP4B1 DDX3Y DPYSL3 ELF3 EPHX1 FZD5 GNAI1 GPX2 H2BC5 HECA HMOX1 HOMER2
IFITM1 IGFBP7 IL1R1 KCNJ2 KLHL24 KRT13 KRT15 KRT19 KRT23 KRT4 LBH MEIS1 MUC1 PLAAT3 PLAAT4 PLEKHB1 PSCA PTN PYCARD RAB25 RASSF2 RBP1 RGCC RNASE1 RPS4Y1
SCD SCGB1A1 SELENBP1 SELENOP SEMA4C SLC6A14 SULT1A1 SULT1A2 TMT1A TNFAIP2 TNFSF10 TNS1 TSC22D3 UCP2 VAV3 VTCN1 ZFAND5

Down-regulated or lower (42):
DPYSL2 DUSP4 TFF1 TM4SF1 FOSL1 MYBPC1 F2RL1 LIF SPRED2 PFKP CCND1 SOX9 MAFF MCM3 TRBC1 ITGA6 TYMS AREG SVIL NT5E CXCL14 ITGB5 MCM10 LEF1 SPRY2
CLTB ZYX SFRP1 CA2 EMP1 PHLDA1 DKK1 CD44 SMURF2 NME4 CSGALNACT1 CTNNAL1 RFC5 POLR2I IER3 AXL MMP9
